# Diphenhydramine_SW 900

Organism: Homo sapiens
Source: Harmonizome dataset Tahoe Therapeutics Tahoe 100M Perturbation Atlas
Set type: drug perturbation
Association: gene-drug perturbation associations by differential expression of gene following drug perturbation
Measurement: gene expression by RNA-seq

Diphenhydramine perturbation in SW 900 cell line (Tahoe Therapeutics)

Increased expression (100):
FTH1, NAMPT, PTGS2, PLOD2, AHR, PRRC2C, NPM1, TXNIP, FN1, TPR, ITGA2, OSMR, ITGA1, CANX, GBE1, TMSB4X, ERRFI1, CYP1B1, SMOX, HIF1A, H1-0, RUNX2, CENPF, MKI67, OGA,
FAM13A, KDM3A, GPCPD1, CLTC, IFI16, EREG, DOCK5, EYA1, FNBP1, RRBP1, CAB39, DCBLD2, FBXL5, PELO, RB1CC1, SEC23A, ETNK1, NRP1, TMEM156, ACBD3, ZC3H11A, EIF3A, PRELID2, PNN, FBXO32,
MCTP2, VEGFC, MIS18BP1, NIPBL, AHNAK2, ARL6IP1, TOP2A, VEGFA, AP2B1, POLR2B, BASP1, LTBP1, ATP2B4, ZNF841, BNIP3, AKAP9, ANP32E, EMSY, BZW1, DST, ARRDC3, CKAP2, KIF5B, FAF2, ETV6,
SPATS2L, TFPI, SON, CD44, CRIM1, TMCO1, AFDN, YBX1, PTPN1, IARS2, ELL2, FMN1, RNF24, TAF1D, HOMER2, ARHGAP5, MAP2K4, RBM39, CARD16, BDP1, TMEM87A, TMF1, P4HA1, B4GALT5, BHLHE40

Decreased expression (100):
- GAPDH (glyceraldehyde-3-phosphate dehydrogenase)
- PTMA (prothymosin alpha)
- FTL (ferritin light chain)
- NRG1 (neuregulin 1)
- TMSB10 (thymosin beta 10)
- HLA-B (major histocompatibility complex, class I, B)
- TPT1 (tumor protein, translationally-controlled 1)
- P4HB (prolyl 4-hydroxylase subunit beta)
- INTS6 (integrator complex subunit 6)
- RPS6 (ribosomal protein S6)
- CXCL8 (C-X-C motif chemokine ligand 8)
- NDRG1 (N-myc downstream regulated 1)
- RPL31 (ribosomal protein L31)
- SQSTM1 (sequestosome 1)
- ACTG1 (actin gamma 1)
- RPL35A (ribosomal protein L35a)
- VIM (vimentin)
- KCNMA1 (potassium calcium-activated channel subfamily M alpha 1)
- HSPA5 (heat shock protein family A (Hsp70) member 5)
- RPS11 (ribosomal protein S11)
- ENO2 (enolase 2)
- SOD2 (superoxide dismutase 2)
- HSP90B1 (heat shock protein 90 beta family member 1)
- ZSWIM6 (zinc finger SWIM-type containing 6)
- RPS8 (ribosomal protein S8)
- RPS23 (ribosomal protein S23)
- IFI27 (interferon alpha inducible protein 27)
- PABPC1 (poly(A) binding protein cytoplasmic 1)
- RPS29 (ribosomal protein S29)
- RPL37 (ribosomal protein L37)
- RPS25 (ribosomal protein S25)
- STC2 (stanniocalcin 2)
- RAB7A (RAB7A, member RAS oncogene family)
- RPL23 (ribosomal protein L23)
- POTEF (POTE ankyrin domain family member F)
- RABGEF1 (RAB guanine nucleotide exchange factor 1)
- CTSD (cathepsin D)
- RPL9 (ribosomal protein L9)
- RPS24 (ribosomal protein S24)
- AEBP2 (AE binding protein 2)
- SLC38A2 (solute carrier family 38 member 2)
- S100A10 (S100 calcium binding protein A10)
- RPL38 (ribosomal protein L38)
- FMNL2 (formin like 2)
- LRRC23 (leucine rich repeat containing 23)
- PKM (pyruvate kinase M1/2)
- RHEB (Ras homolog, mTORC1 binding)
- ERO1A (endoplasmic reticulum oxidoreductase 1 alpha)
- RPL34 (ribosomal protein L34)
- ZFP36L1 (ZFP36 like 1 zinc finger CCCH-type)
- TRIO (trio Rho guanine nucleotide exchange factor)
- PTK2 (protein tyrosine kinase 2)
- UBC (ubiquitin C)
- IER3 (immediate early response 3)
- NFAT5 (nuclear factor of activated T cells 5)
- SCD (stearoyl-CoA desaturase)
- RPL37A (ribosomal protein L37a)
- ASH1L (ASH1 like histone lysine methyltransferase)
- RPL28 (ribosomal protein L28)
- MCL1 (MCL1 apoptosis regulator, BCL2 family member)
- GRB10 (growth factor receptor bound protein 10)
- RPS5 (ribosomal protein S5)
- RPS27 (ribosomal protein S27)
- EGR1 (early growth response 1)
- CTBP2 (C-terminal binding protein 2)
- UBE2E2 (ubiquitin conjugating enzyme E2 E2)
- PARD3 (par-3 family cell polarity regulator)
- CHCHD2 (coiled-coil-helix-coiled-coil-helix domain containing 2)
- MRPS6 (mitochondrial ribosomal protein S6)
- RPS16 (ribosomal protein S16)
- RTN4 (reticulon 4)
- FLNB (filamin B)
- CADM1 (cell adhesion molecule 1)
- QKI (QKI, KH domain containing RNA binding)
- SLC25A37 (solute carrier family 25 member 37)
- RPS27A (ribosomal protein S27a)
- WNK1 (WNK lysine deficient protein kinase 1)
- HMGA1 (high mobility group AT-hook 1)
- RPLP1 (ribosomal protein lateral stalk subunit P1)
- RPLP2 (ribosomal protein lateral stalk subunit P2)
- POLR2A (RNA polymerase II subunit A)
- JAK1 (Janus kinase 1)
- RPS13 (ribosomal protein S13)
- HSPH1 (heat shock protein family H (Hsp110) member 1)
- EPS8 (EGFR pathway substrate 8, signaling adaptor)
- CCDC138 (coiled-coil domain containing 138)
- NXN (nucleoredoxin)
- FBXO11 (F-box protein 11)
- APBB2 (amyloid beta precursor protein binding family B member 2)
- MAP4K4 (mitogen-activated protein kinase kinase kinase kinase 4)
- RPS14 (ribosomal protein S14)
- IFI6 (interferon alpha inducible protein 6)
- ANKHD1 (ankyrin repeat and KH domain containing 1)
- GFPT1 (glutamine--fructose-6-phosphate transaminase 1)
- ZCCHC7 (zinc finger CCHC-type containing 7)
- HLA-A (major histocompatibility complex, class I, A)
- NFE2L2 (NFE2 like bZIP transcription factor 2)
- GNAS (GNAS complex locus)
- RPS15 (ribosomal protein S15)
- ZFAND3 (zinc finger AN1-type containing 3)
